Organism: Homo sapiens
Source: Harmonizome dataset CMAP Signatures of Differentially Expressed Genes for Small Molecules
Set type: small molecule perturbation
Association: gene-small molecule associations by differential expression of gene following small molecule perturbation
Measurement: gene expression by microarray

Increased expression (100):
ADAM18, ADGRA2, ALDH3B2, ARR3, ATF6, BCAM, BCO1, BDKRB2, BICDL1, C11orf21, C22orf46P, CCZ1, CDH6, CES3, CHAC1, CHRNA6, CLTA, CNGB3, COL14A1, CTIF, DDIT4, DEF6, DLK2, DLX2, DNAH17,
DNASE1L3, FCGR3B, FHL1, FLT3LG, FN1, GAS7, GIMAP6, GK, GNAT2, GPLD1, GPR3, GPRIN2, HDLBP, HFE, HHAT, HIPK3, HNRNPA3P1, HTR1B, ISG20L2, JMJD6, KCNA6, KHDRBS2, KLK13, KRT6B, LEPR,
LILRB3, LIMD1, LINC00652, MBD2, MEF2D, MST1L, MTMR8, N4BP2L2-IT2, NCOR2, NF2, NR6A1, NUPR1, PARP3, PCDHA9, PCLO, PHLDA1, PMS2P3, PRDM5, PRSS2, RAB6B, RAD52, RBP4, REM1, RIMS2, RND1,
RUNX1, SEMA3G, SFI1, SLC1A4, SLC5A2, SLC7A11, SNCA, SOS2, SPAG8, SPDEF, SSX1, SYT2, TAAR5, TBX3, TDRKH, TIMP3, TMEM94, TSPAN9, TXNIP, UGT2B15, UPK3A, WSB1, ZFTRAF1, ZNF155, ZNF236

Decreased expression (97):
- ABHD18 (abhydrolase domain containing 18)
- TBC1D2 (TBC1 domain family member 2)
- CRY2 (cryptochrome circadian regulator 2)
- S100A9 (S100 calcium binding protein A9)
- APLP1 (amyloid beta precursor like protein 1)
- IFNAR2 (interferon alpha and beta receptor subunit 2)
- TMEM121 (transmembrane protein 121)
- ADGRL2 (adhesion G protein-coupled receptor L2)
- XRCC3 (X-ray repair cross complementing 3)
- TMEM242 (transmembrane protein 242)
- DNAJB2 (DnaJ heat shock protein family (Hsp40) member B2)
- KIF15 (kinesin family member 15)
- SEMA4A (semaphorin 4A)
- STAG3 (STAG3 cohesin complex component)
- HIVEP3 (HIVEP zinc finger 3)
- CPSF4 (cleavage and polyadenylation specific factor 4)
- PCDHA6 (protocadherin alpha 6)
- SCGB2A2 (secretoglobin family 2A member 2)
- HYAL2 (hyaluronidase 2)
- ALPK1 (alpha kinase 1)
- LNPEP (leucyl and cystinyl aminopeptidase)
- ZNF268 (zinc finger protein 268)
- NPFFR1 (neuropeptide FF receptor 1)
- SETD6 (SET domain containing 6, protein lysine methyltransferase)
- BICRA (BRD4 interacting chromatin remodeling complex associated protein)
- MAP3K20 (mitogen-activated protein kinase kinase kinase 20)
- ZNF282 (zinc finger protein 282)
- CST6 (cystatin E/M)
- RPL23AP32 (ribosomal protein L23a pseudogene 32)
- CUEDC1 (CUE domain containing 1)
- PRR4 (proline rich 4)
- ZNF23 (zinc finger protein 23)
- HIRA (histone cell cycle regulator)
- TICAM1 (TIR domain containing adaptor molecule 1)
- YIF1B (Yip1 interacting factor homolog B, membrane trafficking protein)
- ZNF37BP (zinc finger protein 37B, pseudogene)
- FOXI1 (forkhead box I1)
- ZBTB22 (zinc finger and BTB domain containing 22)
- TLR5 (toll like receptor 5)
- ANXA2P3 (annexin A2 pseudogene 3)
- H2AC18 (H2A clustered histone 18)
- TMEM127 (transmembrane protein 127)
- CEMIP2 (cell migration inducing hyaluronidase 2)
- HERC6 (HECT and RLD domain containing E3 ubiquitin protein ligase family member 6)
- DCAF13 (DDB1 and CUL4 associated factor 13)
- RAD54L2 (RAD54 like 2)
- MAST3 (microtubule associated serine/threonine kinase 3)
- TRAF5 (TNF receptor associated factor 5)
- EFNA3 (ephrin A3)
- TGFBRAP1 (transforming growth factor beta receptor associated protein 1)
- IL17RB (interleukin 17 receptor B)
- ARFGAP1 (ARF GTPase activating protein 1)
- SDC3 (syndecan 3)
- ARHGEF5 (Rho guanine nucleotide exchange factor 5)
- IL17RA (interleukin 17 receptor A)
- TXLNA (taxilin alpha)
- B4GALT2 (beta-1,4-galactosyltransferase 2)
- PLEKHA6 (pleckstrin homology domain containing A6)
- SMG1 (SMG1 nonsense mediated mRNA decay associated PI3K related kinase)
- NT5DC3 (5'-nucleotidase domain containing 3)
- CHML (CHM like Rab escort protein)
- PADI1 (peptidyl arginine deiminase 1)
- ZFTA (zinc finger translocation associated)
- ABLIM3 (actin binding LIM protein family member 3)
- WDR33 (WD repeat domain 33)
- PITPNM1 (phosphatidylinositol transfer protein membrane associated 1)
- THBS3 (thrombospondin 3)
- CYP4F12 (cytochrome P450 family 4 subfamily F member 12)
- BFSP1 (beaded filament structural protein 1)
- CACNA1H (calcium voltage-gated channel subunit alpha1 H)
- PODXL2 (podocalyxin like 2)
- PCDHB8 (protocadherin beta 8)
- DGCR11 (DiGeorge syndrome critical region gene 11)
- CEP97 (centrosomal protein 97)
- FGD1 (FYVE, RhoGEF and PH domain containing 1)
- LHX1 (LIM homeobox 1)
- PPP4R3B (protein phosphatase 4 regulatory subunit 3B)
- ENO3 (enolase 3)
- RIBC2 (RIB43A domain with coiled-coils 2)
- NPY1R (neuropeptide Y receptor Y1)
- GUSBP3 (GUSB pseudogene 3)
- B3GALT4 (beta-1,3-galactosyltransferase 4)
- FGL1 (fibrinogen like 1)
- ARVCF (ARVCF delta catenin family member)
- ACAD10 (acyl-CoA dehydrogenase family member 10)
- KIAA0319L (KIAA0319 like)
- PPM1G (protein phosphatase, Mg2+/Mn2+ dependent 1G)
- DNMT3A (DNA methyltransferase 3 alpha)
- CCNK (cyclin K)
- CYP20A1 (cytochrome P450 family 20 subfamily A member 1)
- H2AC13 (H2A clustered histone 13)
- AFAP1 (actin filament associated protein 1)
- GLS2 (glutaminase 2)
- CASD1 (CAS1 domain sialic acid O acetyltransferase 1)
- MTERF4 (mitochondrial transcription termination factor 4)
- TBC1D17 (TBC1 domain family member 17)
- URB2 (URB2 ribosome biogenesis homolog)

Gene set: reserpine-3341
